Hand2 Selectively Reorganizes Pacemaker-Like GSE124337 2
Mus musculus, Enrichr library RNAseq Automatic GEO Signatures Mouse

Study: GSE124337
Set type: genes differentially expressed between conditions of a GEO RNA-seq study

Up-regulated or higher (250):
Tafa5, Hapln1, Tmc7, Ak1, Nid1, Gdnf, Gfra3, Gm44429, AI593442, Foxr2, Synm, Dysf, Grpr, Mthfd1l, Igsf21, Otos, Fads2, Cd151, Fam78b, Dmrta1, Sult4a1, Megf6, Egflam, Usp51, Cacna1i,
Itga2, A530084C06RIK, Erv3, Gm10273, Kcnj12, Slc35f1, Apob, Angpt4, Smim3, Pcdh1, Upp1, Unc93a, Cadm4, Grik3, Serpinb9b, Steap2, Pax3, Parm1, Mamdc2, Gm15045, Shb, Crip2, Lect2, Prl2c5, Dagla,
Tanc2, Sytl2, Prnp, Foxd3, Vps37b, Plac1, Inf2, Gm15280, Cutal, Hand2, Myrfl, Sh3gl3, Myo18b, Rnase2a, Artn, Cadm3, Grk3, Tgfa, Igsf11, Serpinb9f, Polr2l, GM17604, Aldh3a1, Pepd, Padi2,
Rorb, Spry4, Mal, Greb1, Ano1, Prl8a9, Cryab, Rbm20, Olfml2a, Mvb12b, Aoc1, Vamp5, Pwwp4c, Plekho1, Bcl2l11, Camk2a, Got1l1, Acot1, Gpc1, CR974586.1, Rpl15-ps3, Thsd7a, Hs3st6, Mmp15, Cldn1,
Tmem108, Ccl7, Bcar3, Slc5a5, Itpr3, Vstm2b, Sorcs2, Dbh, Unc93a2, L1cam, Tubb3, Rai2, Art3, Cfap69, Frmd8, G530012D18Rik, Snca, Col18a1, mt-Co3, Angptl2, Dsc2, Metrn, Cyp2d22, Gm8707, Alk,
Rps12l1, Hoxc12, Vash1, Plxna4, Tead2, Tcim, Mid1ip1, Gm13889, Ncald, Tnr, Cpa1, Gm3788, Insc, Hyal3, Ppfibp2, Kcna6, Kcnk5, Gm10241, Tmbim1, Pip5k1b, Plp1, Spata13, Dnmt3c, Sec14l2, Aopep,
Asrgl1, Nbl1, Sox10, Galnt15, Itga3, A2m, Slc13a5, Col22a1, Gpr137c, Pcolce2, Pcdhgc3, Akr1b8, Col9a3, Gm42845, Dpp6, Sgsm1, Rasef, Acox2, Gpr50, Sntb1, Cyp39a1, Ngfr, Endod1, B4galnt3, Slc2a3,
Efcab8, Mcpt8, Mfsd2a, Pcsk1n, Msi2, Tmem37, Fam89a, C1ql1, Heyl, Eomes, Rarb, Hspb8, Fxyd6, Pmp2, Chrnb4, Masp1, Gm4294, Bpifb6, Trp53i11, Dpysl4, Sox13, Gm15042, Khdrbs3, Atp10b, Bmf,
Eeig1, Gpr15lg, Sec14l5, Fcgbpl1, Cdh2, Akap6, Hspb7, Arhgef16, Ccnd1, Adgrf5, Gm12918, Tfap2b, Kcna3, Steap1, Pknox2, Chst3, Chst8, Spns2, S100a10, Pou3f1, Add2, Gfap, Sox6, Bambi, Zfp536,
Hsd11b1, Nedd4l, Tspan11, Cacna1b, Ppfibp1, Accsl, Ndrg1, Plaat1, Prl2c3, Gng4, Prl8a2, Prl2c2, Agrn, Gm8181, Rnf182, Slc24a2, Stc1, Kifc3, Sh3tc2, Pxn, Mmp10, Galnt14, Ptgs1, Pde4c, Tuba8

Down-regulated or lower (248):
Cfp, Bgn, Rasgrp3, Mfap5, Gvin4, Kcnk6, Lmo2, Pira13, Plau, Osm, Fcgr3, Gm8126, Ccl6, GM14548, Ikzf1, Arrb2, Ebf2, Folr2, Clec4a3, Slc4a10, Pik3r5, Irs1, Hcls1, Mt3, Il21r,
Fpr1, Apoe, Tgm1, Cx3cr1, Ccl4, Ccr5, Cd48, Fermt3, Grap, Sash3, Pcdh17, Themis2, Kctd12, Cnr2, C1qc, Cd36, Map3k7cl, Meox1, Cd52, Ccr1, Rbm47, Lrg1, Ms4a6c, Tbxas1, Sirpb1c,
Pik3r6, Gm29094, Fcna, Pld4, Tlr13, Nlrp3, Camk4, Tm6sf1, Vsig4, Slc11a1, F13a1, Arhgap25, Ms4a6b, Nrap, Itgb2, Evi2a, Nrros, Aif1, Vtn, Brinp1, Adgre1, Tal1, Itgam, Arhgap30, Slc37a2,
Cd93, Or5v1b, Ptpn7, Fgd2, Lpxn, Adipoq, Lcp2, Mpeg1, Atp1a2, Rgs7bp, Igsf6, Ccl9, Tnf, Fstl1, Trem2, Ccl12, Ms4a4a, Susd3, Clca3a2, Gpr183, Blnk, Ptgds, Ano5, Spi1, Ly86,
Lilra6, Tnmd, Adap1, Lrrc25, Fibin, Erg, Gm15931, Arhgap45, Cd248, Alox5ap, Tlr8, Ptpro, P4ha3, Cd300lf, Aoc3, Lilrb4a, Rgs14, Pcdh19, Gatm, Ccdc107, Slc15a3, Srgn, Pawr, Card9, Dok2,
Acan, Btk, Clec12a, Pik3cd, Pcdh20, Il10ra, Stab1, Hk3, Tifab, Pik3cg, Gpr65, Bcl2a1b, Sh3tc1, Fcgr4, Kcnj10, Tmem119, Apoc2, Rnf180, Trarg1, Plac9, Rac2, Fcer1g, Was, Clec10a, Slco2b1,
Cd37, Irag2, Ltc4s, Lrrc32, Nckap1l, Gngt2, Laptm5, Ncf1, Tmem273, Thrsp, Myo1f, Msr1, Mfng, Ccl3, Cyth4, Lyz2, Adap2, Arl11, Synpo, Clec4d, Lilrb4b, Ms4a6d, Treml1, Plcl2, AB124611,
Myo1g, Sfrp2, Fcrl2, Ptpn6, Bcl2a1d, C3ar1, Enpp1, Fcgr1, Adig, Irf5, Csf2rb, Mup10, Tmem196, Ncf2, Grem1, Gpr27, Adam8, Plcl1, Scube2, Lcp1, Tnfaip8l2, Tril, Fmnl1, Wdfy4, Vav1,
Dock2, Irf8, Rasal3, Hpgds, Ptprc, Nlrc4, Dennd1c, Plppr4, Reg3g, Lox, Cdh18, Slc16a6, Fam178b, Inpp5d, Arg1, Psd4, Slc36a2, Gm10693, P2ry13, C1qb, Siglec1, Lyl1, Mrc1, Cidea, Abcc3,
Tpm2, Scd1, Csf1r, Mctp1, Tyrobp, Acvr1c, Cd68, Milr1, Cd300c2, C1qa, Rgs18, Bin2, Il31ra, Clec5a, Cd180, Nfam1, Ncf4, Cacna2d3, Cidec, Sod3, Apoc1, Coro1a, Ctss
